Organism: Homo sapiens
Source: Enrichr library LINCS L1000 Chem Pert
Set type: genes differentially expressed after treatment with a drug or compound
Resource: https://clue.io/

Up-regulated or higher (92):
DCK, SLC3A2, PTN, FAIM, RFX5, PLCE1, IFT122, SLC22A1, KIR2DS5, SOX11, CACNA1G, HS3ST3A1, NKAPD1, FGFR3, PLS1, ERAL1, ERC2, WWC2, H4C4, GADD45B, APC2, SSTR3, SEC63, CYP2E1, SERPINB13,
CEP76, ABCA4, PDGFRA, RPA1, IER3IP1, CCNB2, PPP1R14B, PKP3, CPD, AKT1, PRAF2, CHRNA9, IKBKE, BIRC2, PKLR, IFNA14, DICER1, IGHM, RGS5, CETN1, GRN, ARHGAP19, GTF2H3, TCP11L1, ARHGAP22,
GNL2, CDKN2D, AHCYL2, SPINK2, ICA1, EPM2A, DCAF11, GHR, COQ8A, APC, BRAP, PLXNA1, RAP1GAP, PAX4, EPS8L2, ADCY2, SRC, CD300A, SIRT3, PPARG, EDA2R, ILK, RPL18, PRX, COLGALT2,
RNH1, TANK, CAPRIN1, RREB1, FLJ42627, REEP4, NPEPL1, MPC2, RNASET2, STIMATE, ADH5, RFPL2, ZC3H7B, ACVR1, ABCC6, SIKE1, CD3E

Down-regulated or lower (50):
ABCA5, ABCA6, ABHD2, ADM, ADRA1A, AJAP1, AK2, AOX1, ARHGAP25, ARHGEF6, ARHGEF7, ARID4B, ASB1, ASXL2, ATXN7L1, AZGP1P1, BBS4, CALCRL, CALML5, CAPZA2, CCL17, CCL5, CD86, CDC14B, CGGBP1,
CHIC2, CLN5, CTRB2, DAXX, DCAF8, DNAI2, DNASE1L1, EBAG9, EHMT1, EPS8L1, ERAP1, ESR1, GAS2, IL16, MIF, MROH9, MYO1F, NXT1, PARP2, PHGDH, PLEKHH3, SZRD1, TRIM3, VIPAS39, ZNF287

Gene list: CPC005 A549 6H-pac 1-10.0
